Set: CPC010 A375 6H-BRD-A84524947-10.0
Species: Homo sapiens
Database: Enrichr library LINCS L1000 Chem Pert
Set type: genes differentially expressed after treatment with a drug or compound
Resource: https://clue.io/

Up-regulated or higher (44):
- NOTCH1 (notch receptor 1)
- GNAI2 (G protein subunit alpha i2)
- GSDME (gasdermin E)
- EMILIN1 (elastin microfibril interfacer 1)
- ECEL1 (endothelin converting enzyme like 1)
- NPM1 (nucleophosmin 1)
- DAPK1 (death associated protein kinase 1)
- CDKL3 (cyclin dependent kinase like 3)
- CDK10 (cyclin dependent kinase 10)
- EDA (ectodysplasin A)
- CACYBP (calcyclin binding protein)
- BHLHE40 (basic helix-loop-helix family member e40)
- HBS1L (HBS1 like translational GTPase)
- DEXI (Dexi homolog)
- HLTF (helicase like transcription factor)
- ADRA1A (adrenoceptor alpha 1A)
- BTNL2 (butyrophilin like 2)
- ING1 (inhibitor of growth family member 1)
- ATAD2 (ATPase family AAA domain containing 2)
- INVS (inversin)
- SYK (spleen associated tyrosine kinase)
- ADA (adenosine deaminase)
- PTK2B (protein tyrosine kinase 2 beta)
- TMEM258 (transmembrane protein 258)
- FMO5 (flavin containing dimethylaniline monoxygenase 5)
- TBL1Y (transducin beta like 1 Y-linked)
- CBLL1 (Cbl proto-oncogene like 1)
- IFT81 (intraflagellar transport 81)
- GNA15 (G protein subunit alpha 15)
- IL16 (interleukin 16)
- APOE (apolipoprotein E)
- CR2 (complement C3d receptor 2)
- RNF34 (ring finger protein 34)
- EHD2 (EH domain containing 2)
- DSG2 (desmoglein 2)
- OXA1L (OXA1L mitochondrial inner membrane insertase)
- BATF (basic leucine zipper ATF-like transcription factor)
- RMC1 (regulator of MON1-CCZ1)
- CAT (catalase)
- HMBS (hydroxymethylbilane synthase)
- NRG1 (neuregulin 1)
- AFF1 (ALF transcription elongation factor 1)
- NMT1 (N-myristoyltransferase 1)
- SMC1A (structural maintenance of chromosomes 1A)

Down-regulated or lower (22):
ZNF79 ZNHIT3 PDE4DIP CPSF7 DKK3 ALDH3B1 ZNF787 KLHL35 ITCH CHD8 NOP14-AS1 POP4 ZNHIT2 ZNF783 AP2S1 ZNHIT6 ARSD CD8B KRT84 PAGR1 ATP6V0C MTCL1
